# CPD001 PC3 24H-niclosamide-10.0

Organism: Homo sapiens
Source: Enrichr library LINCS L1000 Chem Pert
Set type: genes differentially expressed after treatment with a drug or compound
Resource: https://clue.io/

Up-regulated or higher (103):
- REX1BD (required for excision 1-B domain containing)
- EMC7 (ER membrane protein complex subunit 7)
- SIKE1 (suppressor of IKBKE 1)
- ADCY2 (adenylate cyclase 2)
- DRD2 (dopamine receptor D2)
- COL1A1 (collagen type I alpha 1 chain)
- NRG1 (neuregulin 1)
- PLXNB1 (plexin B1)
- GTSE1 (G2 and S-phase expressed 1)
- EPOR (erythropoietin receptor)
- VWA7 (von Willebrand factor A domain containing 7)
- DAG1 (dystroglycan 1)
- FOXRED2 (FAD dependent oxidoreductase domain containing 2)
- NR3C1 (nuclear receptor subfamily 3 group C member 1)
- JUN (Jun proto-oncogene, AP-1 transcription factor subunit)
- LINC03124 (long independently transcribed non-coding RNA 3124)
- RNASEH2A (ribonuclease H2 subunit A)
- CYP2R1 (cytochrome P450 family 2 subfamily R member 1)
- SDHAF3 (succinate dehydrogenase complex assembly factor 3)
- ACAN (aggrecan)
- GDI2 (GDP dissociation inhibitor 2)
- PRKAG2 (protein kinase AMP-activated non-catalytic subunit gamma 2)
- CBLL1 (Cbl proto-oncogene like 1)
- MVB12B (multivesicular body subunit 12B)
- ADH5 (alcohol dehydrogenase 5 (class III), chi polypeptide)
- CYP2J2 (cytochrome P450 family 2 subfamily J member 2)
- RPA2 (replication protein A2)
- RFX1 (regulatory factor X1)
- UBQLN2 (ubiquilin 2)
- SPN (sialophorin)
- DNMT3L (DNA methyltransferase 3 like)
- CCL25 (C-C motif chemokine ligand 25)
- CEP170 (centrosomal protein 170)
- PLXDC1 (plexin domain containing 1)
- MNAT1 (MNAT1 component of CDK activating kinase)
- AKR1C2 (aldo-keto reductase family 1 member C2)
- TANC2 (tetratricopeptide repeat, ankyrin repeat and coiled-coil containing 2)
- TRAPPC3 (trafficking protein particle complex subunit 3)
- PLXNA1 (plexin A1)
- PTGES (prostaglandin E synthase)
- SLC22A1 (solute carrier family 22 member 1)
- GRSF1 (G-rich RNA sequence binding factor 1)
- HSD17B11 (hydroxysteroid 17-beta dehydrogenase 11)
- BCL2L14 (BCL2 like 14)
- AP3S2 (adaptor related protein complex 3 subunit sigma 2)
- COPS8 (COP9 signalosome subunit 8)
- KIF2C (kinesin family member 2C)
- HNRNPDL (heterogeneous nuclear ribonucleoprotein D like)
- CCND1 (cyclin D1)
- NPM1 (nucleophosmin 1)
- CD40 (CD40 molecule)
- LAP3 (leucine aminopeptidase 3)
- PLS1 (plastin 1)
- PRP4K (pre-mRNA processing factor kinase PRP4K)
- C2CD5 (C2 calcium dependent domain containing 5)
- DSE (dermatan sulfate epimerase)
- TRMO (tRNA methyltransferase O)
- PRKX (protein kinase cAMP-dependent X-linked catalytic subunit)
- MPIG6B (megakaryocyte and platelet inhibitory receptor G6b)
- SPPL2B (signal peptide peptidase like 2B)
- SLC27A3 (solute carrier family 27 member 3)
- C5 (complement C5)
- SMC1A (structural maintenance of chromosomes 1A)
- GRID2 (glutamate ionotropic receptor delta type subunit 2)
- PTK2B (protein tyrosine kinase 2 beta)
- PODXL (podocalyxin like)
- CLCC1 (chloride channel CLIC like 1)
- CDH3 (cadherin 3)
- SQLE (squalene epoxidase)
- ABCF2 (ATP binding cassette subfamily F member 2)
- NOTCH1 (notch receptor 1)
- APOE (apolipoprotein E)
- CHMP4A (charged multivesicular body protein 4A)
- DPT (dermatopontin)
- CACNA1D (calcium voltage-gated channel subunit alpha1 D)
- KCNK5 (potassium two pore domain channel subfamily K member 5)
- GREM2 (gremlin 2, DAN family BMP antagonist)
- DMRT1 (doublesex and mab-3 related transcription factor 1)
- SLC29A1 (solute carrier family 29 member 1 (Augustine blood group))
- POLR3F (RNA polymerase III subunit F)
- PHKB (phosphorylase kinase regulatory subunit beta)
- RFPL2 (ret finger protein like 2)
- SRPK3 (SRSF protein kinase 3)
- SRC (SRC proto-oncogene, non-receptor tyrosine kinase)
- MAIP1 (matrix AAA peptidase interacting protein 1)
- UNC93B1 (unc-93B1 regulator of TLR signaling)
- ADCYAP1 (adenylate cyclase activating polypeptide 1)
- CNKSR1 (connector enhancer of kinase suppressor of Ras 1)
- SLC38A6 (solute carrier family 38 member 6)
- DPYSL3 (dihydropyrimidinase like 3)
- CNTNAP2 (contactin associated protein 2)
- CCNA2 (cyclin A2)
- FADS2 (fatty acid desaturase 2)
- PLS3 (plastin 3)
- GTF2F1 (general transcription factor IIF subunit 1)
- SNCA (synuclein alpha)
- AURKB (aurora kinase B)
- CPA4 (carboxypeptidase A4)
- IGFBP1 (insulin like growth factor binding protein 1)
- NUBP2 (NUBP iron-sulfur cluster assembly factor 2, cytosolic)
- ASRGL1 (asparaginase and isoaspartyl peptidase 1)
- DCAF10 (DDB1 and CUL4 associated factor 10)
- CTSL (cathepsin L)

Down-regulated or lower (84):
ACSBG1 ACTR5 ADGRE3 ADRA1A AFF1 AMH APC2 ARL1 ATP6V1D ATP8B4 ATRX AURKA B3GALT1 BCL6 BCLAF1 C14orf93 C22orf31 CADM4 CCL18 CDC16 CENPC COL4A3 COPZ1 COPZ2 COX5B
COX6A1 CR2 CRK DNAH6 DNAJC1 DNASE1L1 DRAP1 DTNB EED EIF5A ELAVL4 EML3 EPS15 EPS8L2 FBXO5 FKBP1A FLAD1 FLJ11292 FXYD7 GAPDH GIT2 GPX7 GRN GUCY1A2 H2AC4
H2AC6 HADHA HLA-DMA HLF HLTF HMGCS1 HS6ST1 HTR5A IKBKE IL16 ITCH KAT8 KATNA1 KIRREL1 LINC01565 LPGAT1 LYRM1 NIPSNAP1 NOC2L OPCML P2RY14 P2RY2 PAICS PHGDH PTPRC
PTPRK RAB11B RPAP1 RPL39L SPAG7 STAT5B STK38 TGFBR2 ZNF451
